PRKCB
Homo sapiens, Harmonizome dataset CM4AI KOLF21J CRISPRi Gene Perturbation Atlas

protein kinase C, beta. Protein kinase C (PKC) is a family of serine- and threonine-specific protein kinases that can be activated by calcium and second messenger diacylglycerol. PKC family members phosphorylate a wide variety of protein targets and are known to be involved in diverse cellular signaling pathways. PKC family members also serve as major receptors for phorbol esters, a class of tumor promoters. Each member of the PKC family has a specific expression profile and is believed to play a distinct role in cells. The protein encoded by this gene is one of the PKC family members. This protein kinase has been reported to be involved in many different cellular functions, such as B cell activation, apoptosis induction, endothelial cell proliferation, and intestinal sugar absorption. Studies in mice also suggest that this kinase may also regulate neuronal functions and correlate fear-induced conflict behavior after stress. Alternatively spliced transcript variants encoding distinct isoforms have been reported. [provided by RefSeq, Jul 2008] (NCBI Entrez Gene Database, 5579)

Set type: gene perturbation
Association: gene-gene perturbation associations by differential expression of gene A following perturbation of gene B
Measurement: gene expression by RNA-seq

Increased expression (212):
IFIT2, TAAR1, RPL3L, CNGB3, TCAF2, VSTM2A, ALDH3B1, OIT3, GOLGA6B, CATSPERD, ADORA3, GSTT2B, AXDND1, DNAAF1, OR4D9, MYO15A, LGALS4, FXYD2, COPZ2, KLHDC1, PCDHB8, OSGIN1, PGAM4, UPB1, PPBP,
BMP5, MISP, CACYBP, PLIN1, SLC46A3, SERPINA11, NPPB, ZNF491, DNAJC5G, APLN, GSTM5, CAPS, BRI3BP, DDC, ELSPBP1, NUDT17, ATP8B2, KANTR, SETSIP, NOTUM, NCKAP1L, SLC30A2, MUC20, AADACL4, GJB1,
HBM, PROB1, KMT2E, NVL, GPR75, SMIM32, MUSTN1, C1QTNF9B, ADRB1, PROZ, ASB4, DOK7, GPR37L1, ABCA9, HTRA4, STING1, ADAMTSL4-AS2, H2BC12L, H2AC19, SEPTIN12, DEFB131B, GARIN1A, DOP1A, PNMA8B, GATA5,
CLEC6A, PRDM6, ANXA13, FCER2, HPR, TFPI, PCDHB11, PTPRC, C1orf210, SCARA5, FAM178B, MYH15, CSAG1, UGT2A1, ROPN1, GDF6, GPR87, LRRC71, ALG10B, MON1A, P2RY8, CHRNB3, MKRN3, TSNAXIP1, CCL25,
FNDC8, PCDHGA3, COL17A1, GAL3ST2, PCDHGB5, PCDHGB4, LRRK2, APOD, CH25H, CHRNA6, KCNV1, LOC730098, NUTM2A, SLITRK1, C22orf42, CGB7, PRM1, DGCR6, SLC32A1, OLFML1, VNN2, HHATL, C11orf91, BTNL3, C11orf16,
UBQLNL, SPATA4, EFCAB8, OR56A4, ERICH4, MAB21L1, ABCG8, ITGB7, POTEJ, TG, HPGDS, ZPLD1, SPDYE2B, ZC3H11B, R3HDML, PSD2, AMIGO3, LAMB4, FGF9, LRRN4, CLEC18B, ERAP2, TECTB, TMEM255A, SLC17A1,
ERVV-2, GREM1, MOBP, GLT6D1, CYP2C19, AQP1, GCM1, EPN3, ANKRD2, MORN5, AGAP2, SLC28A1, TMPRSS15, LYZL2, SI, DLX3, TGM4, GRAP2, MON2, TENM2, GHRHR, LCN10, DNAI2, CEP20, PRDM14,
LRRC37A2, SLC66A3, TLE5, CACNB3, GSTO1, RETREG2, ZNF770, MICAL1, SF3B4, COL6A3, LYPLA1, SDCBP2, GLG1, PDE4C, CPPED1, H1-4, TOR1B, GNAL, FLT4, UNC13A, C6orf132, KCNG1, MEF2B, TANK, TMSB15C,
ATP6V1B2, PHC1, LGALS3BP, H1-3, MRPL44, PDZD7, MIF4GD, ANKMY2, ZNF311, PDCD11, AKAP19, ZNF579

Decreased expression (113):
ARC, SCN3B, TMPRSS5, KLK5, C1orf167, CNNM3, RAG2, CDNF, BBS5, AKR7L, PZP, INHBE, ABCC6, LRRC56, RCSD1, LOC105378220, FAM110D, CD74, ATF2, F7, CCT7, SLC15A5, SLC22A13, ABCC2, GJA4,
COL19A1, CENPX, NECTIN4, ATP5IF1, C17orf113, MLN, NSMCE4A, PPP2R2B, PTS, PPM1M, NOP16, PRKCB, GLS, ARL5C, IFT20, PTER, DNAI7, MUC19, UBXN11, PXT1, AMH, ZNF276, THBD, KLF2, LRRC32,
SLC6A12, LRPAP1, TAS2R20, GLOD4, PCDH17, WDR45, DSE, PIK3R6, TEX29, SPATA16, GPR179, LY6G6C, CFAP221, RDH16, SGCG, ZC3H3, HROB, TMED4, METTL25, SDHAF1, BTBD7, PRKAA1, CDC42SE2, DRG1, CSGALNACT1,
IFI35, TADA1, SNN, ZNF84, SDCBP, CCZ1B, YTHDC1, ADAT2, ARID3A, BTF3, ZNF224, TIMP3, SPACA6, RPL15, PTPDC1, PNKD, COQ10A, CBX6, SPMIP3, A1BG, ZNF3, CYBC1, BCAM, CLCN7, FCHSD1,
HSP90B1, HPF1, GON4L, EXOSC4, SRA1, NME7, IGSF10, TINAGL1, CCDC81, SFN, ADSS2, LRCH4, AIP
